# Alternative Priming Pathway Genes Changed In Old Vs Young Microglia PMID24162652

Organism: Mus musculus
Source: Enrichr library HDSigDB Mouse 2021
Set type: gene signatures collected for Huntington's disease research
Resource: https://www.hdinhd.org/

Genes (25):
- Alox15 (arachidonate 15-lipoxygenase)
- Arg1 (arginase, liver)
- Ccl8 (C-C motif chemokine ligand 8)
- Cd163 (CD163 antigen)
- Cd302 (CD302 antigen)
- Clec7a (C-type lectin domain family 7, member a)
- Cxcl3 (C-X-C motif chemokine ligand 3)
- Cxcr4 (C-X-C motif chemokine receptor 4)
- Egr2 (early growth response 2)
- F13a1 (coagulation factor XIII, A1 subunit)
- Fgl2 (fibrinogen-like protein 2)
- Gas7 (growth arrest specific 7)
- Igf1 (insulin-like growth factor 1)
- Il1rn (interleukin 1 receptor antagonist)
- Il21r (interleukin 21 receptor)
- Lgals3 (lectin, galactose binding, soluble 3)
- Lta4h (leukotriene A4 hydrolase)
- Marco (macrophage receptor with collagenous structure)
- Mmp12 (matrix metallopeptidase 12)
- Mrc1 (mannose receptor, C type 1)
- Msr1 (macrophage scavenger receptor 1)
- Spp1 (secreted phosphoprotein 1)
- Tgfb1 (transforming growth factor, beta 1)
- Tgfbi (transforming growth factor, beta induced)
- Tlr8 (toll-like receptor 8)

Study: PMID:24162652
